Organism: Homo sapiens
Source: Enrichr library RNAseq Automatic GEO Signatures Human
Set type: genes differentially expressed between conditions of a GEO RNA-seq study

Up-regulated or higher (250):
CCNE2, ANKRD36B, GCNT4, C3orf38, LYPD5, KRTAP3-1, GON7, CXADR, RAB27B, SLC39A8, COBL, P3H2, PTPRR, DPH3, GLIS3, UGT8, MAP2, TPH2, KCNN2, DNAJA1, RNF128, RP11-486B10.4, ESAM, CNGA1, SYTL2,
HTRA2, LRRCC1, OSTM1, DPYSL2, SGCB, ARL14EPL, MTSS1, HSDL2, ZNF622, AC007326.1, FAM81A, GPR3, STAT4, H2BC5, HSPA4L, RAB33B, IL17RB, PALM3, CITED2, PTPDC1, ELOVL5, LRRC57, CYP39A1, JPH1, DMRT1,
PMEPA1, CDKN2AIP, GABRA2, IFI6, GAL3ST1, CPE, HS6ST3, DACT1, PLSCR4, MORC4, FP325317.1, DNER, EFR3B, HAPLN3, PTHLH, BST2, SKA2, CLIC5, EFNA5, RFPL4A, POU2F2, SH3BGR, CREG2, NR4A3, UEVLD,
C1QL1, PRKG1, FEM1B, CCDC85A, RGL1, H1-2, AHI1, REEP1, TMEM38B, TENT5A, ILDR2, GCK, MFGE8, ACTBP7, AGPAT4, METTL2B, EML6, ISG20L2, PCSK5, PRSS23, GRAMD1C, IFITM10, ANKRD13C-DT, CFAP53, NCAM1,
TMEM79, ADAMTS16, KYAT1, OTUB2, CLGN, LAMA3, DNAJA4, LYRM1, TMCC3, PHOSPHO1, DNAJB4, AKR1B10, CCDC110, CCL26, CCN3, TTC9, MARCHF3, PLXNA4, SORBS1, GAB2, GRK5, MAMDC2, ATAD3C, RP1-89D4.1, LRP11,
IL1RN, SDHAF3, KRT80, HMOX1, CNTN1, TSPAN13, SEPTIN3, HDIP1, TXNDC16, GABBR2, RNF168, CHORDC1, CFAP45, ATG9B, PRKCQ, IL16, PDZD7, SCML1, HSPA6, AOX1, TMOD2, LSMEM1, RP11-431K24.2, FGFBP1, RPL23AP1,
GPATCH2, ALOX5, DYNLT2, KBTBD8, CHMP4BP1, STON2, H2AC6, HSPA1A, CHST1, LYSMD1, RHOB, GRHL1, HEG1, ABTB3, ZSWIM9, NRP2, IQCH, TOP6BL, PLCE1, DPP4, TTYH1, MED31, HES2, SYBU, DNTTIP2,
MSRB3, ALDH1A3, TRMT10A, WNT11, DCT, HPSE, HSPB1, MYO1D, ALKBH4, TACSTD2, KRT16, SYT13, SERTAD4, PKD1L2, GREB1L, SCARB2, DOCK4, PLXNA2, NR3C1, TOR1B, BMAL2, SERPINB7, FHOD3, KHDC4, RRP7BP,
KLF11, RASGRF1, LIMCH1, F2RL1, SLC27A2, SLCO3A1, KRT81, KRT9, HSPH1, NPNT, IQGAP2, CRYBG2, USP2, HSPA8, SLC38A3, SPHK1, KIF5C, CKLF, ABCB1, CNTNAP2, GABRE, PLCL2, SUGT1, PIWIL2, BAMBI,
TENT4B, NEDD9, TIPIN, LHFPL6, CCDC68, KCTD12, SMARCA2, CLU, KCNS3, HEY1, COL17A1, SLC25A27, SMAD9, MICB, FXYD4, P2RY1, HSD17B6, HSP90AA1, NECTIN4, PTGDS, PKIA, ENPP1, VTA1, PGF, ZNF770

Down-regulated or lower (250):
ABHD14B, ACY1, AGBL5, AGRN, ALDH6A1, ALG12, ALKBH7, AP3D1, ARAP1, AREL1, ARFGAP1, ARHGAP11A, ARHGEF1, ARHGEF39, ARL6IP1, ARRDC2, ASXL1, ATP2A2, AURKA, AURKB, B9D1, BAG6, BIRC5, BOK, BORA,
BUB1, BUB1B, CARD10, CBX7, CCDC85C, CCNB1, CCNB2, CDC20, CDC25C, CDCA2, CDCA3, CDCA8, CDK5RAP2, CENPA, CENPE, CEP70, CERS2, CIRBP, CNOT3, CNTROB, CORO1B, CRACR2B, CTBP1, CTDSP2, CUL4A,
CUL7, CYTH2, DBF4B, DCAF11, DCAF7, DDR1, DEF8, DELE1, DENND4B, DEPDC1B, DLG3, DLGAP5, DMAP1, DPF2, DPH2, DPP3, E2F4, ECSIT, EEF1A2, EGFL8, EIF2D, ELFN2, ELK1, ELMO3, EML3,
ESRP2, ETV5, FAM117A, FBRS, FHOD1, FLYWCH1, GCDH, GOLPH3L, GRINA, GRK2, GSDMD, GSE1, GTPBP6, HDAC7, HIPK2, HLA-H, HMG20A, HMGB2, HMMR, HNRNPL, HNRNPUL1, HOMER3, HP1BP3, HSPBP1, HYOU1,
ICAM1, IL27RA, INCENP, IQGAP3, ITFG2, KAT6B, KAT7, KCND1, KIF11, KIF14, KIF18B, KIF20A, KIF22, KIF23, KIF2C, KIF4A, KIFC1, KPNA2, LANCL1, LASP1, LIF, LIG3, LIME1, LRP10, LYPLA2,
MAF1, MCRS1, MED22, MGRN1, MIEF1, MIS18BP1, MLLT1, MMS19, MROH6, MST1R, MTA3, MUTYH, MYO1C, NCAPD2, NCAPH, NDC1, NDC80, NDE1, NEK2, NEK3, NELFCD, NFATC4, NFKB1, NIBAN2, NLE1,
NSUN4, NUDT16L1, ODF2, OGDHL, PCBP2, PDPR, PEBP1, PEX11B, PEX5, PHC2, PHF19, PHLDB2, PIF1, PIMREG, PKP3, PLEC, PLEKHG3, PLK1, PMF1, PNPLA2, POC1A, POMT1, PRC1, PRMT1, PRPF3,
PRRC2B, PRX, PSRC1, PYCR1, QARS, QTGAL, RAB11B, RACGAP1, RAD21, RASA1, RBM5, RBMX, REEP4, RGL2, RMND5A, RNPEP, SACK1D, SCAF8, SCMH1, SERPINF2, SETDB2, SGO2, SGPL1, SHC1, SLC11A2,
SLC27A1, SLC35B2, SLC35F2, SLC7A1, SMAD3, SMARCAL1, SMARCB1, SMG9, SMTN, SNRPA, SPAG5, SPATA20, SPRED2, SPRY4, SQSTM1, STK11IP, STMN3, SYTL1, TBC1D13, TCF3, TEAD3, TEF, TGIF1, TMC6, TMED10,
TMEM214, TMEM86B, TNFRSF1A, TOP2A, TOR4A, TPX2, TRABD, TROAP, TSNARE1, TTK, TTLL12, U2AF2, UBXN6, UFC1, UNK, UNKL, URGCP, USF1, USP19, VAV1, VCAN, WDR59, YAP1, ZMYND8, ZNF710

Gene set: Searching Mir-508 509 506 GSE77462 1
Study: GSE77462
